Gene set: BRD-K24132293_PIPLARTINE_HA1E_24.0_h_10.0_um
Species: Homo sapiens
Database: Harmonizome dataset LINCS L1000 CMAP Signatures of Differentially Expressed Genes for Small Molecules
Set type: small molecule perturbation
Association: gene-small molecule associations by differential expression of gene following small molecule perturbation
Measurement: gene expression by L1000 assay

Increased expression (73):
1060P11.3, AEBP1, ALOX5AP, AQP9, ASPN, ATP2A3, BCHE, C1QA, C3AR1, C5AR1, CADM1, CAMK2N1, CASP7, CCL4, CD14, CD163, CD55, CDC50B, CEACAM1, CFB, CHI3L1, CITED2, COL6A2, CPE, CRP,
CYBB, DUSP1, DUSP6, EGR1, F13A1, FCER1G, FCGR1BP, FCGR2A, FCGR2C, FCGR3B, FOS, FPR1, FTH1, G0S2, GADD45B, H1-2, H2BC8, HBB, HES1, HMGA1, HSPA1A, HSPA2, HSPA6, HSPH1, HTATIP2,
ID2, IFITM1, ITM2A, KCNN3, KRT19, MAN1C1, MSX1, NELL2, PIP, PTPRC, RGS16, RGS2, S100A9, SERPINF1, SERPING1, SLC11A1, SNX10, STC1, TGFB1, TMEM158, TYMP, TYROBP, VSIG4

Decreased expression (112):
- ADD3 (adducin 3)
- ADO (2-aminoethanethiol dioxygenase)
- ALDH1A1 (aldehyde dehydrogenase 1 family member A1)
- AMD1 (adenosylmethionine decarboxylase 1)
- ARHGEF3 (Rho guanine nucleotide exchange factor 3)
- ARID4B (AT-rich interaction domain 4B)
- BAG5 (BAG cochaperone 5)
- BHLHE40 (basic helix-loop-helix family member e40)
- CA12 (carbonic anhydrase 12)
- CCL2 (C-C motif chemokine ligand 2)
- CCNA2 (cyclin A2)
- CD58 (CD58 molecule)
- CD59 (CD59 molecule (CD59 blood group))
- CDK19 (cyclin dependent kinase 19)
- CDKN1B (cyclin dependent kinase inhibitor 1B)
- CHSY1 (chondroitin sulfate synthase 1)
- CYB5A (cytochrome b5 type A)
- CYTH1 (cytohesin 1)
- DCK (deoxycytidine kinase)
- DMAC2L (distal membrane arm assembly component 2 like)
- DYRK1A (dual specificity tyrosine phosphorylation regulated kinase 1A)
- EAPP (E2F associated phosphoprotein)
- EGR2 (early growth response 2)
- ENC1 (ectodermal-neural cortex 1)
- ENPP2 (ectonucleotide pyrophosphatase/phosphodiesterase 2)
- F2RL1 (F2R like trypsin receptor 1)
- F3 (coagulation factor III, tissue factor)
- FABP7 (fatty acid binding protein 7)
- FASTKD5 (FASTK mitochondrial RNA regulator 5)
- FKBP14 (FKBP prolyl isomerase 14)
- FLRT3 (fibronectin leucine rich transmembrane protein 3)
- FOXJ3 (forkhead box J3)
- FZD7 (frizzled class receptor 7)
- GALNT1 (polypeptide N-acetylgalactosaminyltransferase 1)
- GLIPR1 (GLI pathogenesis related 1)
- GSPT2 (G1 to S phase transition 2)
- GSTP1 (glutathione S-transferase pi 1)
- GSTT2 (glutathione S-transferase theta 2 (gene/pseudogene))
- HMGCR (3-hydroxy-3-methylglutaryl-CoA reductase)
- HOXA10 (homeobox A10)
- HOXA5 (homeobox A5)
- HOXC6 (homeobox C6)
- HSPA13 (heat shock protein family A (Hsp70) member 13)
- ICAM1 (intercellular adhesion molecule 1)
- IDI1 (isopentenyl-diphosphate delta isomerase 1)
- IFI27 (interferon alpha inducible protein 27)
- IGF1R (insulin like growth factor 1 receptor)
- IL6ST (interleukin 6 cytokine family signal transducer)
- INSIG1 (insulin induced gene 1)
- ITGAE (integrin subunit alpha E)
- JAG1 (jagged canonical Notch ligand 1)
- KAT6A (lysine acetyltransferase 6A)
- KHDC4 (KH domain containing 4, pre-mRNA splicing factor)
- KLHL9 (kelch like family member 9)
- KRT14 (keratin 14)
- LBR (lamin B receptor)
- LDLR (low density lipoprotein receptor)
- LOX (lysyl oxidase)
- MACF1 (microtubule actin crosslinking factor 1)
- MARCKS (myristoylated alanine rich protein kinase C substrate)
- MIS12 (MIS12 kinetochore complex component)
- MME (membrane metalloendopeptidase)
- MSMO1 (methylsterol monooxygenase 1)
- MYC (MYC proto-oncogene, bHLH transcription factor)
- NFIB (nuclear factor I B)
- NFIL3 (nuclear factor, interleukin 3 regulated)
- NFKBIA (NFKB inhibitor alpha)
- NNMT (nicotinamide N-methyltransferase)
- NOTCH2 (notch receptor 2)
- NOTCH2NLA (notch 2 N-terminal like A)
- NPAT (nuclear protein, coactivator of histone transcription)
- NPY (neuropeptide Y)
- NR3C1 (nuclear receptor subfamily 3 group C member 1)
- NREP (neuronal regeneration related protein)
- NRIP1 (nuclear receptor interacting protein 1)
- OPN3 (opsin 3)
- PANK3 (pantothenate kinase 3)
- PIP4K2B (phosphatidylinositol-5-phosphate 4-kinase type 2 beta)
- PLSCR4 (phospholipid scramblase 4)
- PRDM2 (PR/SET domain 2)
- PTX3 (pentraxin 3)
- RBM15 (RNA binding motif protein 15)
- RBM7 (RNA binding motif protein 7)
- RNF139 (ring finger protein 139)
- RPP38 (ribonuclease P/MRP subunit p38)
- SACS (sacsin molecular chaperone)
- SAV1 (salvador family WW domain containing protein 1)
- SCAF8 (SR-related CTD associated factor 8)
- SELE (selectin E)
- SERPINB5 (serpin family B member 5)
- SERTAD2 (SERTA domain containing 2)
- SHOC2 (SHOC2 leucine rich repeat scaffold protein)
- SKAP2 (src kinase associated phosphoprotein 2)
- SLC19A2 (solute carrier family 19 member 2)
- SLC7A11 (solute carrier family 7 member 11)
- SMAD7 (SMAD family member 7)
- SOX4 (SRY-box transcription factor 4)
- SS18L2 (SS18 like 2)
- SUV39H1 (SUV39H1 histone lysine methyltransferase)
- TFPI (tissue factor pathway inhibitor)
- TGFBR2 (transforming growth factor beta receptor 2)
- THBS1 (thrombospondin 1)
- TM2D3 (TM2 domain containing 3)
- TNFAIP8 (TNF alpha induced protein 8)
- TNS3 (tensin 3)
- TRIM16 (tripartite motif containing 16)
- UGCG (UDP-glucose ceramide glucosyltransferase)
- VCAM1 (vascular cell adhesion molecule 1)
- WEE1 (WEE1 G2 checkpoint kinase)
- ZBTB1 (zinc finger and BTB domain containing 1)
- ZBTB18 (zinc finger and BTB domain containing 18)
- ZFP36L2 (ZFP36 like 2 zinc finger CCCH-type)
